Gene set: DLX5 OE MOUSE GSE22381 CREEDSID GENE 372
Species: Mus musculus
Database: Enrichr library TF Perturbations Followed by Expression
Study: GSE22381
Set type: genes differentially expressed after knockdown, knockout, mutation or overexpression of the named gene
Resource: http://www.ncbi.nlm.nih.gov/geo/

Up-regulated or higher (242):
Abhd11, Abhd3, Ackr3, Adgra2, Aif1, Alg13, Alox5ap, Anapc16, Ankrd16, Apcdd1, Arf4, Arhgap20, Arl6, Arpc3, Artn, Asf1a, Atraid, B3galnt1, B3gnt7, Bcap29, Bckdhb, Bex1, Bmp4, Bnip3, Caap1,
Casp7, Casp8ap2, Cbr4, Ccdc18, Ccdc62, Ccdc68, Ccdc90b, Ccnj, Cdc6, Cebpd, Cep83, Cfh, Chmp1b, Clca1, Clec2d, Clk1, Cnep1r1, Col3a1, Col4a5, Cox7a1, Cox7c, Cp, Crabp1, Scp2, Cth,
Cxcl5, Cyp51, Dancr, Dbr1, Dbt, Ddt, Ddx3y, Dhx16, Dmac2l, Dnajc12, Dse, Dusp1, Dusp26, Ebag9, Ebp, Eea1, Ei24, Emx2, En1, Enpp5, Etfdh, Exosc8, F3, Faim, Fam72a,
Fbp1, Fen1, Fkbp1b, Fra10ac1, Gap43, Gas5, Gdpd2, Gem, Glmn, Gm26688, Gnpda2, Gorab, Gpbp1, Gtf2a2, Gtf2h2, H19, H4c2, Hadh, Hao1, Hdac8, Helz2, Hexb, Hmgb2, Homez, Hypk,
Idh1, Idi1, Ifi211, Ifi44, Ifit1, Ifit2, Ifit3, Ift70b, Ift80, Il18, Il6, Inpp1, Islr, Itgbl1, Jakmip3, Jtb, Kctd5, Lactb2, Lpar3, Lrrc40, Lrrc74b, Lyrm4, M6pr, Mab21l1, Mageh1,
Med21, Mettl3, Mettl5, Mettl8, Mex3b, Mgp, Mir22hg, Mirlet7d, Mitd1, Mkks, Mlf1, Pfn2, Mrgprf, Mrm2, Ms4a2, Mterf2, Myl2, Nmi, Nae1, Neat1, Nek3, Nid2, Nipsnap3b, Nkapl, Ntan1,
Nts, Ogn, Olfml3, Olr1, Oma1, Ormdl1, Parp12, Pbdc1, PCDHB17P, Pex11a, Pex2, Pfdn1, Pgm3, Phax, Pigg, Pla2g7, Plac1, Plscr2, Ccn3, Pmaip1, Pnp, Pnpt1, Pof1b, Pon3, Postn,
Ppil6, Ppip5k2, Prg4, Psma4, Psmd10, Ptn, Pwwp2a, Qpct, Rab28, Ranbp1, Rbbp9, Rbm46, Rbm48, Pan2, Reck, Rgcc, Rnf145, Rnpc3, Rpgr, Rpl22l1, Sap30, Scand1, Selenom, Sertad4, Sfr1,
Sir2l1, Slc27a2, Slc30a5, Slc30a6, Slc35f5, Smap1, Smim15, Snhg4, Snhg6, Snord47, Snx2, Spag1, Spam1, Spg21, Sspn, Styk1, Sytl2, Tbrg1, Tceal7, Timm9, Tmco1, Tmem175, Tnfaip6, Tnni3, Tnr,
TRA, Tslp, Tubb3, Tubgcp2, Tubgcp3, Tvp23b, Ubd, Ube2e1, Ube2t, Uqcc5, Usp18, Usp33, Vps16, Wsb1, Yrdc, Zcchc10, Zfp69

Down-regulated or lower (164):
Cd109 Wdhd1 Camta2 Cacnb3 S100a9 Tmed6 Tsc2 Rad50 Actl7a Junb Hspa4l Aebp1 Samd14 Ascc1 Crygb Npc1 Tgfb3 Ppp1r13b Actl6b Mat2a Snhg10 Ncor2 Ier3 Sobp Scg3
Btbd2 Stard13 Slc6a3 Eppk1 Lynx1 Marchf4 Apbb2 Ip6k3 Cd2 Tnk2 Ctsw Lamb3 Mbd3l1 Fbxo34 Fbxo32 Ntf5 Nop2 Lamb2 Trim47 Ppm1g Adgrb1 Adgrb2 Cyp26b1 Ppp1r13l Cactin
Rpl17 Rin1 Slc5a10 Lad1 Smarcc2 Nog Tango6 Fam217b Cdhr3 Cmbl Rtca Tmem115 Klhl42 Mei1 Aip Cnot12 Ap5b1 Septin14 Megf8 Snx14 Elp3 Slc43a1 Cnr2 Ggt1 Arhgap11a
Zbtb40 Tagln Pkp1 Zmpste24 Uap1l1 Zim2 Tnnt2 Hdac5 Smim23 Slc35c1 Sftpc Akt1 Smyd5 Nfkb1 Retsat Prpf8 Muc5ac Pik3r5 Usp5 Sgk2 Cpsf3 Mtch1 Mier2 Nes Dpysl3
Slc1a6 Ddx41 KIF4A Unc5b Cog7 Dok1 Nomo1 Fosb Nfkb2 Fhip2b Vwa5b2 Ak8 Vtcn1 Maz Kcnn2 Mrps27 Nrsn1 Map2k3 Camk1 Myo1f Commd1 Smtn Thoc5 Clic3 Vars1
Arhgap35 Ahnak2 Mgat4b Pcid2 Sox11 Pole Asns Wdr46 Clip2 Agr3 Pwp2 Fasn Nrbp1 Efcab12 Rps6ka4 Fabp7 Actb Cd300lb Sec14l1 Eif3b Trim28 Gnpat Fut1 Nat14 Disp1
Clpb Deup1 Egflam Saa2 Drg2 Sptan1 Chd3 Serpine1 Nlrp5 Klhl35 Frmd6 Hk1 Acap3 Pcif1
